Silenced gene: BLACAT1
Species: Homo sapiens
Database: CM4AI KOLF21J CRISPRi Gene Perturbation Atlas, Harmonizome

Up-regulated genes (267):
QNG1, C1orf232, C17orf114, TMIGD2, UPK3BL2, TLK1, ZFAND1, TYR, KCNK3, SYTL4, BEGAIN, SHISA8, KCNH4, HMX1, STIMATE, EVI2A, MED29, IL32, EIF2S3B, LIN7C, FSBP, SH3TC2, HEBP1, APOC2, PGA5,
SLC6A2, NAIP, TEX46, PSORS1C1, RSPO3, LY6K, NPPB, MYL12A, CACNG1, CSRP1, MSANTD3, DNAAF6, MARCOL, AADACL4, THSD8, MACF1, OR2AT4, LYNX1, P2RY6, BTBD17, MIB2, CXCR2, ITIH6, RSPH3, FZD1,
CCNI2, TP63, RHOG, TNFRSF6B, MYO18B, SLC5A8, KCNH2, TPSD1, TMIE, PAGE4, OAF, CCDC116, TGM6, PLVAP, SSTR5, CPHXL2, GPRC5D, ZNF534, CCDC83, COX6C, DLAT, SAXO5, IZUMO3, GABRR3, UGT1A8,
EMCN, PRR19, DDIAS, RGS9BP, BRICD5, ADRA2A, DSG1, STAMBPL1, MAPK11, ADAMTSL5, MAGEA2, OR5B21, PTPRF, OR2AG1, CDH6, FOLR1, NFAM1, TBX20, IGFL3, CYP2A13, PGM5, TBX10, LRATD2, MEAF6, PADI1,
GPRC5A, TMEM31, SNTB2, CD19, CALML6, GBP4, ACTR3C, OR56A1, SLC36A3, RBMS1, NT5C1A, KCNA1, ZNF750, MDGA1, ERMN, AGT, MYL1, GDNF, PRDM16, H2AC15, NAPB, ERFL, APOA1, TMSB15B, GNRH1,
C6orf58, GPR52, ALPG, SGPP2, MUC1, H1-6, LMBR1L, VWA3B, PCDHGA4, CTSF, RADX, LOC124906010, PSME1, CIDEB, IKZF2, P2RX1, LPCAT3, KCNJ8, FAM110D, PDCL3, HBB, TIFA, CYP2C19, CYP2A6, ARL5C,
KLHL10, WFDC13, LY6S, RORB, NMBR, CDH19, SFTA2, DAPK3, STAM2, GH1, SLC5A5, USP6NL, RNF224, VTN, KLHL33, IFNE, GSTT2B, FRMD1, ARMH2, HBA2, RGPD1, ROPN1L, GPAT2, NECTIN4, TPBGL,
CPHXL, PALMD, CLEC5A, PSMA8, GSC, HAPLN4, POTEJ, MNX1, TAPT1, WNT5B, PASD1, SPATA46, MED20, MTMR11, C1orf146, C17orf107, ITGAD, OAS3, DGKE, GUCY2F, NLRP11, DEUP1, PROC, CEBPE, TMPRSS4,
SPACA7, SLC25A45, LRRC74B, LYN, COX4I2, IL36G, CSAG1, EDAR, S100B, ANKRD63, DDX47, IL5RA, GUCY2D, NOX3, STARD6, SEC22A, ERICH6B, TGFBRAP1, LPA, ABCA4, BHLHE40, GAD2, SPRR2F, PSMA3, NTF4,
GCOM1, MUCL3, ZBTB25, SMPD1, MYO1G, SCRG1, SCN1B, NYX, ARHGAP36, CYB5D2, DDI1, MAT1A, LRRC24, SPACDR, GYS2, ABCC11, ESR1, STK38L, OLFML1, CYP2D6, ADORA3, HEATR1, HTR3C, HCRTR2, ATP12A,
SSC5D, CEP72, RGS7, RSPH6A, ZFP57, CCDC17, SLC25A51, CPSF7, GAL3ST2, DPPA3, ZNF492, UXS1, LOC124904542, SPINK4, OPTC, TSHZ1, TLR6
